CRCGN015_HEPG2_48H:D06
Homo sapiens, Harmonizome dataset Carcinogenome Chemical Perturbation Carcinogenicity Signatures

fm550 perturbation at 48 h in HEPG2 (Carcinogenome)

Set type: small molecule perturbation
Association: gene-small molecule perturbation associations by differential expression of gene following small molecule perturbation
Measurement: gene expression by L1000 assay

Increased expression (13):
TLR4 ST3GAL5 FFAR2 CDC45 CASC3 FCER2 SEC22A CXCR2 GNAI1 POLR2M CR1 SLC75A1 NR1H2

Decreased expression (12):
- MT1X (metallothionein 1X)
- LAP3 (leucine aminopeptidase 3)
- S100P (S100 calcium binding protein P)
- SLC31A2 (solute carrier family 31 member 2)
- PPP2R5E (protein phosphatase 2 regulatory subunit B'epsilon)
- TOR1A (torsin family 1 member A)
- VDAC1 (voltage dependent anion channel 1)
- CXADR (CXADR cell adhesion molecule)
- TM9SF3 (transmembrane 9 superfamily member 3)
- TEX10 (testis expressed 10)
- SERPING1 (serpin family G member 1)
- SPHK1 (sphingosine kinase 1)
